Benproperine (phosphate)_COLO 205
Homo sapiens, Harmonizome dataset Tahoe Therapeutics Tahoe 100M Perturbation Atlas

Benproperine (phosphate) perturbation in COLO 205 cell line (Tahoe Therapeutics)

Set type: drug perturbation
Association: gene-drug perturbation associations by differential expression of gene following drug perturbation
Measurement: gene expression by RNA-seq

Increased expression (100):
- CCDC146 (coiled-coil domain containing 146)
- GBE1 (1,4-alpha-glucan branching enzyme 1)
- NPSR1 (neuropeptide S receptor 1)
- HMGCS1 (3-hydroxy-3-methylglutaryl-CoA synthase 1)
- LMO7 (LIM domain 7)
- SCFD1 (sec1 family domain containing 1)
- NEDD9 (neural precursor cell expressed, developmentally down-regulated 9)
- IGFBP3 (insulin like growth factor binding protein 3)
- HCN1 (hyperpolarization activated cyclic nucleotide gated potassium channel 1)
- FNIP1 (folliculin interacting protein 1)
- SEC24A (SEC24 homolog A, COPII component)
- FOSB (FosB proto-oncogene, AP-1 transcription factor subunit)
- SP3 (Sp3 transcription factor)
- ADIPOR2 (adiponectin receptor 2)
- GAREM1 (GRB2 associated regulator of MAPK1 subtype 1)
- FKBP9 (FKBP prolyl isomerase 9)
- GOLGA2 (golgin A2)
- BAIAP2L1 (BAR/IMD domain containing adaptor protein 2 like 1)
- MON2 (MON2 regulator of endosome-to-Golgi trafficking)
- ATP2C2 (ATPase secretory pathway Ca2+ transporting 2)
- SAMD4A (sterile alpha motif domain containing 4A)
- MBNL2 (muscleblind like splicing regulator 2)
- BTAF1 (B-TFIID TATA-box binding protein associated factor 1)
- PLIN2 (perilipin 2)
- COG6 (component of oligomeric golgi complex 6)
- ESYT2 (extended synaptotagmin 2)
- ARHGEF38 (Rho guanine nucleotide exchange factor 38)
- CLTC (clathrin heavy chain)
- ADAM20 (ADAM metallopeptidase domain 20)
- KDM5B (lysine demethylase 5B)
- SLK (STE20 like kinase)
- EHBP1 (EH domain binding protein 1)
- ZSWIM6 (zinc finger SWIM-type containing 6)
- FOXB1 (forkhead box B1)
- NEK7 (NIMA related kinase 7)
- TRIP11 (thyroid hormone receptor interactor 11)
- ZNF432 (zinc finger protein 432)
- FTH1 (ferritin heavy chain 1)
- USP53 (ubiquitin specific peptidase 53)
- FDPS (farnesyl diphosphate synthase)
- ZNF395 (zinc finger protein 395)
- CNOT11 (CCR4-NOT transcription complex subunit 11)
- ANXA1 (annexin A1)
- GOSR1 (golgi SNAP receptor complex member 1)
- DSCAML1 (DS cell adhesion molecule like 1)
- COPA (coat protein complex I subunit alpha)
- GRK3 (G protein-coupled receptor kinase 3)
- CRY1 (cryptochrome circadian regulator 1)
- STS (steroid sulfatase)
- PRP4K (pre-mRNA processing factor kinase PRP4K)
- MEF2A (myocyte enhancer factor 2A)
- GMDS (GDP-mannose 4,6-dehydratase)
- RARS2 (arginyl-tRNA synthetase 2, mitochondrial)
- A1CF (APOBEC1 complementation factor)
- PCED1B (PC-esterase domain containing 1B)
- PHLDA1 (pleckstrin homology like domain family A member 1)
- DAPK2 (death associated protein kinase 2)
- FAF2 (Fas associated factor family member 2)
- MBOAT2 (membrane bound glycerophospholipid O-acyltransferase 2)
- RNMT (RNA guanine-7 methyltransferase)
- MCTP1 (multiple C2 and transmembrane domain containing 1)
- KAT6B (lysine acetyltransferase 6B)
- DIABLO (diablo IAP-binding mitochondrial protein)
- GOLGA3 (golgin A3)
- POF1B (POF1B actin binding protein)
- RNF128 (ring finger protein 128)
- PIGZ (phosphatidylinositol glycan anchor biosynthesis class Z (Gwada blood group))
- CLMN (calmin)
- TTLL10 (tubulin tyrosine ligase like 10)
- UBA6 (ubiquitin like modifier activating enzyme 6)
- IKZF2 (IKAROS family zinc finger 2)
- SORBS2 (sorbin and SH3 domain containing 2)
- SCARB1 (scavenger receptor class B member 1)
- DYNC2I1 (dynein 2 intermediate chain 1)
- TMEM65 (transmembrane protein 65)
- XYLT1 (xylosyltransferase 1)
- ABCA5 (ATP binding cassette subfamily A member 5)
- PCMTD1 (protein-L-isoaspartate (D-aspartate) O-methyltransferase domain containing 1)
- TUT7 (terminal uridylyl transferase 7)
- MAP3K13 (mitogen-activated protein kinase kinase kinase 13)
- RAB2A (RAB2A, member RAS oncogene family)
- NFX1 (nuclear transcription factor, X-box binding 1)
- ACOX1 (acyl-CoA oxidase 1)
- CFAP20DC (CFAP20 domain containing)
- RAB22A (RAB22A, member RAS oncogene family)
- ZNF33A (zinc finger protein 33A)
- GRIN2B (glutamate ionotropic receptor NMDA type subunit 2B)
- SRP9 (signal recognition particle 9)
- ERMP1 (endoplasmic reticulum metallopeptidase 1)
- HBP1 (HMG-box transcription factor 1)
- LGALS8 (galectin 8)
- RLF (RLF zinc finger)
- STK39 (serine/threonine kinase 39)
- PPARD (peroxisome proliferator activated receptor delta)
- STARD4 (StAR related lipid transfer domain containing 4)
- ADAM17 (ADAM metallopeptidase domain 17)
- TMEM87B (transmembrane protein 87B)
- AGR2 (anterior gradient 2, protein disulphide isomerase family member)
- CLOCK (clock circadian regulator)
- ZNF460 (zinc finger protein 460)

Decreased expression (100):
B2M UBC TPT1 GAPDH LCN2 HSPA5 IFI6 RNF213 HSP90B1 LRCH1 PKM PTMA ELF3 HLA-B ENO1 UBR2 STK24 EPSTI1 RPL23 RPS6 PERP C6orf132 SPTBN1 PAN3 N4BP2L2
JUN PABPC1 TSC22D1 TMSB10 RUNX1 AHNAK BTBD9 IFI27 EIF1 STAT1 SLC12A2 EIF2AK2 RPLP1 MX1 EPCAM MYO1E ACTN4 RNF43 MX2 ST14 NCKAP5 RPS3 FAT1 CALR FTL
RRBP1 EEF2 RPS8 LDHA BPTF TXNIP DNAJC15 RPL19 VMP1 PRRC2C SP100 ZMYND8 PARP14 RPL35A P4HB PDIA4 HSP90AB1 DDX5 MT2A B4GALT5 MYH9 RHOBTB3 DSCAM LOC102724023 APLP2
RPL12 ACTG1 ADAR LOC112694756 LPP ATXN1 TMC5 TNFRSF21 TRERF1 CTNNB1 RPS27 PHF3 S100A10 TMEM62 SFTPA2 RPL37A NIPBL RPL7L1 CTNNA1 TM9SF2 IFNGR1 RPS27A DDX60 RPLP2 ARL6IP1
